Set: NVP-AUY922
Species: Homo sapiens
Database: Harmonizome dataset LINCS L1000 CMAP Chemical Perturbation Consensus Signatures
Set type: small molecule perturbation
Association: gene-small molecule associations by differential expression of gene following small molecule perturbation
Measurement: gene expression by L1000 assay

Increased expression (4):
HSPD1, HSPA1A, HSPA8, HSPH1

Decreased expression (1):
TIPARP
